Gene set: LJP009 HA1E 24H-vorinostat-10
Species: Homo sapiens
Database: Enrichr library LINCS L1000 Chem Pert
Set type: genes differentially expressed after treatment with a drug or compound
Resource: https://clue.io/

Up-regulated or higher (138):
- AAMDC (adipogenesis associated Mth938 domain containing)
- ADGRF5 (adhesion G protein-coupled receptor F5)
- ADGRG2 (adhesion G protein-coupled receptor G2)
- ADIRF (adipogenesis regulatory factor)
- ADRB2 (adrenoceptor beta 2)
- AKR1B10 (aldo-keto reductase family 1 member B10)
- AKR1C1 (aldo-keto reductase family 1 member C1)
- AKR1C2 (aldo-keto reductase family 1 member C2)
- AKR1C3 (aldo-keto reductase family 1 member C3)
- AKR7A2 (aldo-keto reductase family 7 member A2)
- ALDOA (aldolase, fructose-bisphosphate A)
- ALDOC (aldolase, fructose-bisphosphate C)
- ANKS1A (ankyrin repeat and sterile alpha motif domain containing 1A)
- AP2S1 (adaptor related protein complex 2 subunit sigma 1)
- AREG (amphiregulin)
- ASAH1 (N-acylsphingosine amidohydrolase 1)
- ATF3 (activating transcription factor 3)
- ATP1A1 (ATPase Na+/K+ transporting subunit alpha 1)
- ATP1B1 (ATPase Na+/K+ transporting subunit beta 1)
- ATP6V0D1 (ATPase H+ transporting V0 subunit d1)
- ATP6V1C1 (ATPase H+ transporting V1 subunit C1)
- AVPI1 (arginine vasopressin induced 1)
- BAMBI (BMP and activin membrane bound inhibitor)
- BLVRB (biliverdin reductase B)
- BTG2 (BTG anti-proliferation factor 2)
- CA2 (carbonic anhydrase 2)
- CALM1 (calmodulin 1)
- CASP7 (caspase 7)
- CCND3 (cyclin D3)
- CCNG2 (cyclin G2)
- CD36 (CD36 molecule (CD36 blood group))
- CD55 (CD55 molecule (Cromer blood group))
- CD9 (CD9 molecule)
- CDH1 (cadherin 1)
- CDKN1A (cyclin dependent kinase inhibitor 1A)
- CFD (complement factor D)
- CHMP1B (charged multivesicular body protein 1B)
- CITED2 (Cbp/p300 interacting transactivator with ED-rich tail 2)
- COBL (cordon-bleu WH2 repeat protein)
- CSTA (cystatin A)
- CTR9 (CTR9 component of Paf1/RNA polymerase II complex)
- CYB5R1 (cytochrome b5 reductase 1)
- DNAJC6 (DnaJ heat shock protein family (Hsp40) member C6)
- DUSP5 (dual specificity phosphatase 5)
- DUSP6 (dual specificity phosphatase 6)
- EDNRB (endothelin receptor type B)
- ETV1 (ETS variant transcription factor 1)
- ETV5 (ETS variant transcription factor 5)
- EZR (ezrin)
- FABP4 (fatty acid binding protein 4)
- FKBP1B (FKBP prolyl isomerase 1B)
- G6PD (glucose-6-phosphate dehydrogenase)
- GCLC (glutamate-cysteine ligase catalytic subunit)
- GDF15 (growth differentiation factor 15)
- GLRX (glutaredoxin)
- GM2A (ganglioside GM2 activator)
- GPD1L (glycerol-3-phosphate dehydrogenase 1 like)
- GRN (granulin precursor)
- H1-2 (H1.2 linker histone, cluster member)
- H2AC6 (H2A clustered histone 6)
- H2BC12 (H2B clustered histone 12)
- H2BC12L (H2B clustered histone 12 like)
- H2BC5 (H2B clustered histone 5)
- HEBP1 (heme binding protein 1)
- HECA (HECA ribonucleoprotein granule regulator)
- HOXA5 (homeobox A5)
- HPCAL1 (hippocalcin like 1)
- HSPB8 (heat shock protein family B (small) member 8)
- JAG1 (jagged canonical Notch ligand 1)
- JAK1 (Janus kinase 1)
- JUND (JunD proto-oncogene, AP-1 transcription factor subunit)
- KIAA0040 (KIAA0040)
- LGMN (legumain)
- LIPA (lipase A, lysosomal acid type)
- LPCAT1 (lysophosphatidylcholine acyltransferase 1)
- LTA4H (leukotriene A4 hydrolase)
- MAGEB2 (MAGE family member B2)
- MAN2B1 (mannosidase alpha class 2B member 1)
- MAOB (monoamine oxidase B)
- MAPRE2 (microtubule associated protein RP/EB family member 2)
- MAPT (microtubule associated protein tau)
- MGST3 (microsomal glutathione S-transferase 3)
- MICALL2 (MICAL like 2)
- MXI1 (MAX interactor 1, dimerization protein)
- MYCBP (MYC binding protein)
- NEBL (nebulette)
- NELL2 (neural EGFL like 2)
- NFIL3 (nuclear factor, interleukin 3 regulated)
- NQO1 (NAD(P)H quinone dehydrogenase 1)
- NQO2 (N-ribosyldihydronicotinamide:quinone dehydrogenase 2)
- NR4A2 (nuclear receptor subfamily 4 group A member 2)
- OAT (ornithine aminotransferase)
- OLFM1 (olfactomedin 1)
- PLA2G15 (phospholipase A2 group XV)
- POLR1D (RNA polymerase I and III subunit D)
- PRDX2 (peroxiredoxin 2)
- PRKAR2B (protein kinase cAMP-dependent type II regulatory subunit beta)
- PRPF4 (pre-mRNA splicing tri-snRNP complex factor PRPF4)
- PTGDS (prostaglandin D2 synthase)
- RAB11FIP1 (RAB11 family interacting protein 1)
- RAP1GAP (RAP1 GTPase activating protein)
- RCOR1 (REST corepressor 1)
- RHOB (ras homolog family member B)
- RPS6KA1 (ribosomal protein S6 kinase A1)
- RRAGD (Ras related GTP binding D)
- RUNX3 (RUNX family transcription factor 3)
- SCGB1A1 (secretoglobin family 1A member 1)
- SCPEP1 (serine carboxypeptidase 1)
- SEPHS2 (selenophosphate synthetase 2)
- SF3B5 (splicing factor 3b subunit 5)
- SFTPC (surfactant protein C)
- SKAP2 (src kinase associated phosphoprotein 2)
- SKIC2 (SKI2 subunit of superkiller complex)
- SLC19A2 (solute carrier family 19 member 2)
- SLC26A2 (solute carrier family 26 member 2)
- SQSTM1 (sequestosome 1)
- STN1 (STN1 subunit of CST complex)
- STOM (stomatin)
- SULT1A1 (sulfotransferase family 1A member 1)
- TBC1D8 (TBC1 domain family member 8)
- TCTA (T cell leukemia translocation altered)
- TFRC (transferrin receptor)
- THBD (thrombomodulin)
- TIGAR (TP53 induced glycolysis regulatory phosphatase)
- TKTL1 (transketolase like 1)
- TMEM164 (transmembrane protein 164)
- TOB1 (transducer of ERBB2, 1)
- TPD52 (tumor protein D52)
- TPP1 (tripeptidyl peptidase 1)
- TRIB2 (tribbles pseudokinase 2)
- TUBB2A (tubulin beta 2A class IIa)
- TUBB2B (tubulin beta 2B class IIb)
- TXNRD1 (thioredoxin reductase 1)
- TYROBP (transmembrane immune signaling adaptor TYROBP)
- VAT1 (vesicle amine transport 1)
- ZFP36 (ZFP36 zinc finger CCCH-type)
- ZMAT3 (zinc finger matrin-type 3)
- ZNF331 (zinc finger protein 331)

Down-regulated or lower (142):
SORBS3, XBP1, HMGB2, TNFAIP2, MAL, NIBAN1, KIF20A, NFKB1, ITGB5, FST, RCN1, TPM4, TM4SF1, NREP, CDK2AP1, YWHAE, SFRP1, ACAT2, PLOD2, IFI16, SLC16A1, P4HTM, CKAP4, GBP1, TLE4,
UBE2C, AK4, CD44, SERPINH1, ELAVL1, PDGFA, WT1, FOSL1, CRYAB, EFS, RAD23B, NNT, DEK, MLLT11, SYNCRIP, FKBP11, OXTR, CLEC2B, FZD7, COL1A1, PSMB8, HOXB7, COL4A2, GBE1, ZMYND11,
NFKBIA, S100A2, MBNL1, PTGIS, PLK1, RGS5, PUF60, CYB5R2, MOK, LOX, IGHD, RAI14, IGFBP7, TRAF1, ZFP36L1, SPARC, SOSTDC1, PCP4, LAMC1, HDGF, COL6A2, COL5A2, KRT5, THY1, COL11A1,
CD200, FERMT2, DPYSL3, ZFPM2, COL6A1, PDGFC, IFITM3, DENND2B, ZBTB38, FHL2, MICALL1, MFAP5, COL9A3, DRAM1, PGM1, SLC2A10, COL1A2, KRT6B, TPM1, SELE, ZWINT, PKP4, THBS2, COL18A1, ESR1,
MSL1, FBN1, ACOT9, TYMS, LOXL1, MECOM, CA12, TLCD3A, BNC2, FARP1, PLAU, CILP, RGS4, PAX8, TNS3, BHLHE41, CDC42EP3, EIF5, CXCL12, TP53, PDE10A, COL5A1, RBPMS, NSD2, WFDC2,
MARCKS, SLC39A14, PGAM1, JCHAIN, HDGFL3, FSTL1, TGFB1I1, RPL38, KCNE4, TNFRSF17, ANXA1, COL3A1, EMX2, DKK1, PTX3, ADAM12, EFEMP2
